Organism: Mus musculus
Source: Enrichr library HDSigDB Mouse 2021
Set type: gene signatures collected for Huntington's disease research
Resource: https://www.hdinhd.org/

Genes (404):
A2m Aasdhppt Abcg4 Abhd1 Ablim1 Acan Actl6b Ada Adarb1 Adi1 Aldh7a1 Amacr Amer2 Ankrd29 Ap4m1 Apba1 Apoc1 Arhgap26 As3mt Asah2 Asgr1 Asph Atxn2 Atxn2l B3galt1
Bace1 Bcat2 Bco2 Bicc1 Bloc1s2 Bloc1s6 Brca1 C1galt1 Cabcoco1 Cabp1 Cacna2d1 Calml4 Ccl28 Ccne2 Ccny Ccser2 Cd44 Cdkl3 Cdkn1b Cdt1 Cep250 Cep85 Cfap300 Cfap69 Chl1
Churc1 Cidea Cisd2 Clasp2 Clmp Clptm1 Cnbd2 Cnmd Cnnm1 Col3a1 Cox7b2 Cryab Ctnnal1 Cttnbp2 Cyb5d2 Cybrd1 Cyp2s1 Daam2 Dact3 Dbndd2 Dcps Dctn4 Ddit4 Ddit4l Decr1
Dhdh Diras1 Dlk1 Dmkn Dmp1 Drc1 Drc12 Drc3 Drd2 Dsc3 Dtx4 E2f6 Ecrg4 Edil3 Egr1 Eif2ak4 Eif2s2 Eif4e Elavl1 En1 Enkur Epb41l1 Epb41l4b Epop Ercc2
Esco1 Etaa1 Exd1 Extl1 Fabp7 Fam107a Fam227b Fancf Fbln2 Fbn2 Fbxo17 Fgf14 Fkrp Fmn1 Fmo1 Fut10 Fxyd2 Gabrb2 Gabrg3 Galc Gatm Gbp2b Gfap Glb1 Glmn
Golga7b Golm2 Gpx7 Greb1 Gria2 Gstcd Gsto2 Hapln1 Hapln4 Haus2 Hells Higd1c Hipk2 Hjurp Hmbox1 Hmbs Hrh3 Hspa1a Hspa1b Htatip2 Hyou1 Ift46 Igf1r Ilrun Impact
Ina Iqsec1 Irf3 Isoc1 Ivd Jag1 Jakmip1 Jmjd7 Kcna1 Kcnc3 Kcng4 Kcnn2 Kdelr2 Kidins220 Kif5b Klf13 Klk6 Kmt2e Krt10 Lama1 Lama3 Lats2 Ldb3 Ldha Ldlrad4
Lgals1 Lgi3 Lhfpl3 Lipa Lpcat3 Lrba Lsm11 Lsm8 Lynx1 Magi1 Mak Mamdc2 Map1a Map2k7 Mapre1 Mark4 Masp1 Matn2 Matn4 Mcm9 Mcoln1 Mcub Mdfic2 Meig1 Minar2
Mios Mir100hg Mmp2 Mmp24 Mmrn2 Mospd3 Mpzl2 Mrpl33 Mrpl55 Mtmr2 Mtx3 Myef2l Nacc2 Nat8l Ndel1 Nfatc2 Nfic Nfil3 Nhsl1 Nit2 Nkapd1 Nol4 Norad Nosip Nptx2
Nrxn2 Nsd1 Ntsr2 Nup210 Nup54 Nup62 Nxpe4 Opa3 Pacsin1 Pafah1b3 Pak6 Pan3 Panx2 Paqr4 Pcdh17 Pcdhb18 Pcdhb3 Pcolce Pcyox1l Pdgfd Pdia3 Pdia5 Pdk4 Pdlim5 Pfpl
Pglyrp1 Phf20 Pi4k2a Pibf1 Pik3ap1 Pisd Pitpnc1 Pkd2l1 Pla2g4b Pla2g4e Plbd2 Plin4 Plpp6 Plppr1 Plvap Pmepa1 Pnkp Pnma1 Pnma2 Pofut1 Polr2a Ppil6 Ppip5k1 Ppp1cb Ppp5c
Prkag2 Prkd2 Prmt3 Procr Prpf31 Prr18 Prrt4 Prtn3 Psmd6 Ptar1 Ptgis Ptov1 Ptpn5 Pts Pttg1 Pwp1 Pxylp1 Qpctl Qtrt2 Rab37 Ramacl Rapgef4 Rasd2 Rassf2 Rbl1
Rbm12 Rbm28 Rec8 Rfc3 Rgcc Rgl1 Riok3 Riox2 Rnase4 Rnasek Rnf122 Rnf41 Rnls Rpa3 Rpl13a Rpl15 Rpl21 Rps3 Rps9 Rrad Rsph10b Rsph9 Rsrp1 S100a6 Saxo2
Sc5d Scn2b Scn4b Scn8a Scrt1 Sdc4 Sema3d Sema6b Serinc3 Sfrp5 Sfxn2 Sh2d5 Slc15a2 Slc16a2 Slc22a2 Slc22a6 Slc2a12 Slc6a11 Slc6a16 Smim3 Smoc1 Snrpn Snurf Snx5 Sod3
Sorbs1 Sox11 Spp1 Srpk2 Srr Stard9 Stn1 Stx3 Sult2b1 Syt2 Syt4 Taf7 Tbx3 Tfpi Tfr2 Thbs2 Thg1l Thoc1 Tlcd3b Tle1 Tmco6 Tmem25 Tmem86a Tmem87a Tmod1
Tnc Tomm7 Top2b Tox2 Trappc6a Trhde Trmt6 Tsc22d1 Tstd2 Txnip Ubap1 Ubash3b Uevld Umad1 Upp2 Vegfc Vps39 Vtn Xdh Xpo7 Zbtb16 Zbtb44 Zc3h4 Zcchc3 Zfand5
Zfp64 Zik1 Zmynd8 Zscan29

Gene set: Expression In Mesencephalon Of 6 Mon Ataxin-2 KO Spinocerebellar Ataxia 2 Mice GSE55177
Study: GSE55177
